Set: 8-azaguanine-1833
Species: Homo sapiens
Database: Enrichr library Old CMAP
Set type: genes differentially expressed after treatment with a drug or compound
Resource: http://www.broadinstitute.org/cmap/

Up-regulated or higher (100):
- NAMPT (nicotinamide phosphoribosyltransferase)
- PDE4D (phosphodiesterase 4D)
- FCAR (Fc alpha receptor)
- ICOSLG (inducible T cell costimulator ligand)
- EGR3 (early growth response 3)
- IL24 (interleukin 24)
- KDM6B (lysine demethylase 6B)
- CCNT1 (cyclin T1)
- JAG1 (jagged canonical Notch ligand 1)
- MAP1LC3B (microtubule associated protein 1 light chain 3 beta)
- KYNU (kynureninase)
- EPHA4 (EPH receptor A4)
- BTG2 (BTG anti-proliferation factor 2)
- NR4A2 (nuclear receptor subfamily 4 group A member 2)
- GNA13 (G protein subunit alpha 13)
- AVPI1 (arginine vasopressin induced 1)
- TRPS1 (transcriptional repressor GATA binding 1)
- DNAJB5 (DnaJ heat shock protein family (Hsp40) member B5)
- CXCL2 (C-X-C motif chemokine ligand 2)
- THBS1 (thrombospondin 1)
- CREM (cAMP responsive element modulator)
- RALGAPA1 (Ral GTPase activating protein catalytic subunit alpha 1)
- IL1RN (interleukin 1 receptor antagonist)
- CD86 (CD86 molecule)
- PID1 (phosphotyrosine interaction domain containing 1)
- CCL20 (C-C motif chemokine ligand 20)
- RAB8B (RAB8B, member RAS oncogene family)
- CD83 (CD83 molecule)
- CASP9 (caspase 9)
- FNDC3A (fibronectin type III domain containing 3A)
- TIMP1 (TIMP metallopeptidase inhibitor 1)
- SOCS3 (suppressor of cytokine signaling 3)
- TGIF1 (TGFB induced factor homeobox 1)
- NCOA3 (nuclear receptor coactivator 3)
- PCDH7 (protocadherin 7)
- RGCC (regulator of cell cycle)
- ATF3 (activating transcription factor 3)
- NRP1 (neuropilin 1)
- MCTP2 (multiple C2 and transmembrane domain containing 2)
- HOMER1 (homer scaffold protein 1)
- RGS16 (regulator of G protein signaling 16)
- SIPA1L1 (signal induced proliferation associated 1 like 1)
- PPIF (peptidylprolyl isomerase F)
- SAT1 (spermidine/spermine N1-acetyltransferase 1)
- DDIT3 (DNA damage inducible transcript 3)
- N4BP2L2 (NEDD4 binding protein 2 like 2)
- GABARAPL1 (GABA type A receptor associated protein like 1)
- NR4A3 (nuclear receptor subfamily 4 group A member 3)
- NR4A1 (nuclear receptor subfamily 4 group A member 1)
- CXADR (CXADR cell adhesion molecule)
- PPARG (peroxisome proliferator activated receptor gamma)
- DUSP2 (dual specificity phosphatase 2)
- AREG (amphiregulin)
- TNFRSF10B (TNF receptor superfamily member 10b)
- IL1B (interleukin 1 beta)
- NAB2 (NGFI-A binding protein 2)
- CXCL8 (C-X-C motif chemokine ligand 8)
- INHBA (inhibin subunit beta A)
- EREG (epiregulin)
- FTH1P5 (ferritin heavy chain 1 pseudogene 5)
- BTG1 (BTG anti-proliferation factor 1)
- FLRT2 (fibronectin leucine rich transmembrane protein 2)
- ARID5B (AT-rich interaction domain 5B)
- IER3 (immediate early response 3)
- ST3GAL5 (ST3 beta-galactoside alpha-2,3-sialyltransferase 5)
- TNFAIP6 (TNF alpha induced protein 6)
- CXCL6 (C-X-C motif chemokine ligand 6)
- PNOC (prepronociceptin)
- MIR22HG (MIR22 host gene)
- GEM (GTP binding protein overexpressed in skeletal muscle)
- FOSB (FosB proto-oncogene, AP-1 transcription factor subunit)
- G0S2 (G0/G1 switch 2)
- H2AC18 (H2A clustered histone 18)
- PHLDA1 (pleckstrin homology like domain family A member 1)
- OLR1 (oxidized low density lipoprotein receptor 1)
- SLC16A10 (solute carrier family 16 member 10)
- PLAUR (plasminogen activator, urokinase receptor)
- SH2D2A (SH2 domain containing 2A)
- CCL4 (C-C motif chemokine ligand 4)
- DNAH17 (dynein axonemal heavy chain 17)
- PRDM1 (PR/SET domain 1)
- SLC17A7 (solute carrier family 17 member 7)
- TXNIP (thioredoxin interacting protein)
- DUSP1 (dual specificity phosphatase 1)
- DUSP4 (dual specificity phosphatase 4)
- HBEGF (heparin binding EGF like growth factor)
- TRIM25 (tripartite motif containing 25)
- DUSP8 (dual specificity phosphatase 8)
- SERPINB2 (serpin family B member 2)
- TRIB3 (tribbles pseudokinase 3)
- ATP2B1 (ATPase plasma membrane Ca2+ transporting 1)
- HEY1 (hes related family bHLH transcription factor with YRPW motif 1)
- ID3 (inhibitor of DNA binding 3)
- BMP6 (bone morphogenetic protein 6)
- PPP1R17 (protein phosphatase 1 regulatory subunit 17)
- FOSL2 (FOS like 2, AP-1 transcription factor subunit)
- FTH1 (ferritin heavy chain 1)
- STK17B (serine/threonine kinase 17b)
- RHOB (ras homolog family member B)
- SATB1 (SATB homeobox 1)

Down-regulated or lower (100):
- ABCC1 (ATP binding cassette subfamily C member 1 (ABCC1 blood group))
- ADM (adrenomedullin)
- ALDH18A1 (aldehyde dehydrogenase 18 family member A1)
- APPL1 (adaptor protein, phosphotyrosine interacting with PH domain and leucine zipper 1)
- CACNA2D3 (calcium voltage-gated channel auxiliary subunit alpha2delta 3)
- CAD (carbamoyl-phosphate synthetase 2, aspartate transcarbamylase, and dihydroorotase)
- CBR1 (carbonyl reductase 1)
- CCNB1 (cyclin B1)
- CCP110 (centriolar coiled-coil protein 110)
- CDC7 (cell division cycle 7)
- CDT1 (chromatin licensing and DNA replication factor 1)
- CEBPA (CCAAT enhancer binding protein alpha)
- CETN3 (centrin 3)
- CHEK2 (checkpoint kinase 2)
- CHST12 (carbohydrate sulfotransferase 12)
- CLTCL1 (clathrin heavy chain like 1)
- COA4 (cytochrome c oxidase assembly factor 4 homolog)
- COQ8A (coenzyme Q8A)
- CSK (C-terminal Src kinase)
- CTPS1 (CTP synthase 1)
- CTSC (cathepsin C)
- DDHD2 (DDHD domain containing 2)
- DHCR24 (24-dehydrocholesterol reductase)
- DLGAP5 (DLG associated protein 5)
- ECT2 (epithelial cell transforming 2)
- FAM216A (family with sequence similarity 216 member A)
- FLT3 (fms related receptor tyrosine kinase 3)
- FUT4 (fucosyltransferase 4)
- GALNT11 (polypeptide N-acetylgalactosaminyltransferase 11)
- GATD3 (glutamine amidotransferase class 1 domain containing 3)
- GFI1 (growth factor independent 1 transcriptional repressor)
- GNL3 (G protein nucleolar 3)
- GRAMD4 (GRAM domain containing 4)
- GUSBP3 (GUSB pseudogene 3)
- HAL (histidine ammonia-lyase)
- HAUS3 (HAUS augmin like complex subunit 3)
- HDHD5 (haloacid dehalogenase like hydrolase domain containing 5)
- HEATR3 (HEAT repeat containing 3)
- HERC2 (HECT and RLD domain containing E3 ubiquitin protein ligase 2)
- HILPDA (hypoxia inducible lipid droplet associated)
- HSPE1 (heat shock protein family E (Hsp10) member 1)
- KBTBD11 (kelch repeat and BTB domain containing 11)
- KDM1A (lysine demethylase 1A)
- KIAA0930 (KIAA0930)
- KIF11 (kinesin family member 11)
- KIF15 (kinesin family member 15)
- LMNB1 (lamin B1)
- LMNB2 (lamin B2)
- LOC202181
- LRP8 (LDL receptor related protein 8)
- MAT2A (methionine adenosyltransferase 2A)
- MNS1 (meiosis specific nuclear structural 1)
- MRPL2 (mitochondrial ribosomal protein L2)
- MSH2 (mutS homolog 2)
- MSRB1 (methionine sulfoxide reductase B1)
- MTRF1 (mitochondrial translation release factor 1)
- MYC (MYC proto-oncogene, bHLH transcription factor)
- NAE1 (NEDD8 activating enzyme E1 subunit 1)
- NCAPH (non-SMC condensin I complex subunit H)
- NEIL3 (nei like DNA glycosylase 3)
- NFE2 (nuclear factor, erythroid 2)
- NOC3L (NOC3 like DNA replication regulator)
- OIP5 (Opa interacting protein 5)
- PALB2 (partner and localizer of BRCA2)
- PARP1 (poly(ADP-ribose) polymerase 1)
- PFAS (phosphoribosylformylglycinamidine synthase)
- PLA2G4A (phospholipase A2 group IVA)
- PLCG2 (phospholipase C gamma 2)
- PLCXD1 (phosphatidylinositol specific phospholipase C X domain containing 1)
- PMS1 (PMS1 homolog 1, mismatch repair system component)
- POP1 (POP1 ribonuclease P/MRP subunit)
- PSRC1 (proline and serine rich coiled-coil 1)
- PUS7 (pseudouridine synthase 7)
- REPIN1 (replication initiator 1)
- RIOX2 (ribosomal oxygenase 2)
- RNASE6 (ribonuclease A family member 6)
- RRS1 (regulator of ribosome synthesis 1)
- SAC3D1 (SAC3 domain containing 1)
- SEMA4A (semaphorin 4A)
- SF3A3 (splicing factor 3a subunit 3)
- SHLD2 (shieldin complex subunit 2)
- SLC19A2 (solute carrier family 19 member 2)
- SLC25A20 (solute carrier family 25 member 20)
- SLC29A2 (solute carrier family 29 member 2)
- SLC35A5 (solute carrier family 35 member A5)
- TCFL5 (transcription factor like 5)
- THAP11 (THAP domain containing 11)
- TOM1L1 (target of myb1 like 1 membrane trafficking protein)
- TRNAU1AP (tRNA selenocysteine 1 associated protein 1)
- TSEN2 (tRNA splicing endonuclease subunit 2)
- TST (thiosulfate sulfurtransferase)
- TTF2 (transcription termination factor 2)
- UBAC1 (UBA domain containing 1)
- UBE2NL (ubiquitin conjugating enzyme E2 N like (gene/pseudogene))
- UNG (uracil DNA glycosylase)
- URB2 (URB2 ribosome biogenesis homolog)
- WDR3 (WD repeat domain 3)
- WDR43 (WD repeat domain 43)
- ZFYVE21 (zinc finger FYVE-type containing 21)
- ZNF443 (zinc finger protein 443)
